Set: GSE173810_4_v_3_igf2_mouse
Species: Mus musculus (genes given as human orthologs)
Database: Harmonizome dataset RummaGEO Gene Perturbation Signatures
Description: wt eb rna seq esc derived embryoid bodies time day 3 type cell line wild vs igf2 ko esc rna seq embryonic stem cells time na type cell line / (RummaGEO, )
Study: GSE173810
Link: https://rummageo.com/term-search?q=GSE173810
Set type: gene perturbation
Association: gene-gene perturbation associations by differential expression of genes across RNA-seq samples from NCBI GEO
Measurement: gene expression by RNA-seq

Increased expression (289):
AARS2, ABCC5, ACADM, ACSBG2, ACSM4, ADAMTSL5, ADGRE5, ADIPOQ, ADPRH, ADRB3, AFG3L2, ALLC, ANGPTL4, ANKRD65, APLF, AQP3, ARHGAP45, ARHGEF15, ARL13A, ARRDC2, ART4, ASB16, ASF1B, ASH2L, B3GALNT1,
BAP1, BBS2, BCAM, BCL3, BDH1, BEST3, BHMT2, BID, BKGD, BMP4, C17orf67, C19orf44, C21orf91, CAMK2A, CAMKK2, CAPNS1, CARD11, CCDC175, CCDC3, CD9, CDC5L, CDK20, CDK5RAP3, CDX1, CDYL2,
CEACAM20, CENPT, CIMAP2, CISD3, CITED4, CLMB, CMTM7, COBL, COG2, COQ10B, COQ9, CRABP1, CRYAA, CWC25, DAPP1, DCUN1D3, DDAH1, DDC, DEF6, DGKA, DLGAP3, DMTN, DPPA3, DUS2, DYRK3,
E2F2, EAF1, ECH1, EED, EMP1, ENOX1, EPOP, ERF, ERI1, ESAM, ESRRB, ETV4, EVC2, EZH2, FABP3, FBXO15, FBXO24, FGFBP1, FOXN4, GABARAPL2, GAST, GCDH, GLB1, GLYCTK, GNA15,
GPA33, GPR176, GPR83, GTSF1L, HDHD5, HEBP1, HMCES, HSD17B14, ICAM1, ICOSLG, IFRD1, IGSF21, IL34, IL6R, ILDR1, ILF2, IMMT, INHBB, INPP5D, INSYN2A, IRAK2, IRAK3, ITGAE, ITGAL, ITGB7,
ITPK1, JAM2, KANK3, KANK4, KAT6B, KCNK5, KDELR3, KIFC3, KLF10, KLF2, KLF4, LAP3, LIPE, LMNA, LOC107985101, LOC124904660, LPAR5, LRRIQ4, MAFA, MAGEA4, MANBA, MCAM, MED19, MED21, MEP1B,
MIF4GD, MINDY1, MITF, MLH3, MME, MORC1, MRAS, MRI1, MRPL10, MRPL45, MS4A14, MVP, MYH13, MYL11, MYO19, MYOT, N4BP3, NABP1, NECAP1, NFATC2IP, NGFR, NKX1-1, NKX6-3, NLRP12, NNAT,
NOTUM, NR0B1, NR5A2, NTPCR, NUDT4, NUP62CL, OLFML1, OSBPL10, P3H1, PARVB, PCOLCE, PCOLCE2, PDE8A, PECAM1, PHAF1, PI4KB, PIF1, PIGL, PIM1, PIM3, PLA2G15, PLAGL1, PLXDC1, PMEL, PNMA5,
POC5, POLE4, POLI, POMT1, POU2F3, PPEF2, PPM1J, PRADC1, PRSS35, PRUNE1, RAPGEF3, RASA4, RBFA, RETSAT, RIGI, RINL, RIPK3, RLBP1, RND1, RRM2, RUSC2, S1PR2, SAP30, SDR39U1, SEPTIN1,
SH3TC1, SHQ1, SIGIRR, SLC12A8, SLC15A1, SLC18B1, SLC25A13, SLC25A15, SLC25A26, SLC28A1, SLC29A1, SLC35D2, SLC44A4, SLC50A1, SLC52A3, SLC5A6, SLC66A2, SLC6A7, SLC6A8, SLC7A6OS, SOCS3, SPP1, SPRY4, SPTLC2, ST8SIA1,
STAT3, STING1, STYXL2, SULT6B1, SUSD2, TACR1, TAMALIN, TBC1D13, TCEA3, TCL1A, TFCP2L1, TFEB, THTPA, TIGAR, TKT, TLE6, TMEM64, TNFRSF1B, TNFRSF25, TNIP2, TREML2, TRIML1, TRIML2, TTYH2, TULP2,
UBA1, UNC13D, VEGFC, VMA22, WSCD2, XAB2, XAF1, ZBTB32, ZFP42, ZFP57, ZMYM3, ZNF248, ZP2, ZSWIM3
